Organism: Homo sapiens
Source: Enrichr library LINCS L1000 Chem Pert
Set type: genes differentially expressed after treatment with a drug or compound
Resource: https://clue.io/

Up-regulated or higher (39):
- ARID5B (AT-rich interaction domain 5B)
- CNTNAP2 (contactin associated protein 2)
- DPM2 (dolichyl-phosphate mannosyltransferase subunit 2, regulatory)
- MELK (maternal embryonic leucine zipper kinase)
- SORBS3 (sorbin and SH3 domain containing 3)
- ATF7IP (activating transcription factor 7 interacting protein)
- ARHGAP28 (Rho GTPase activating protein 28)
- ZNF586 (zinc finger protein 586)
- HSPH1 (heat shock protein family H (Hsp110) member 1)
- CA12 (carbonic anhydrase 12)
- ADRA2A (adrenoceptor alpha 2A)
- CRCT1 (cysteine rich C-terminal 1)
- OXA1L (OXA1L mitochondrial inner membrane insertase)
- SPAG4 (sperm associated antigen 4)
- ERG28 (ergosterol biosynthesis 28 homolog)
- CASP6 (caspase 6)
- ABCC6 (ATP binding cassette subfamily C member 6)
- ARFIP1 (ARF interacting protein 1)
- PLS1 (plastin 1)
- CENPS (centromere protein S)
- APBB2 (amyloid beta precursor protein binding family B member 2)
- EIF3B (eukaryotic translation initiation factor 3 subunit B)
- AMDHD2 (amidohydrolase domain containing 2)
- CFH (complement factor H)
- GHITM (growth hormone inducible transmembrane protein)
- CCDC144A (coiled-coil domain containing 144A)
- IGFBP1 (insulin like growth factor binding protein 1)
- PAK6 (p21 (RAC1) activated kinase 6)
- DCHS2 (dachsous cadherin-related 2)
- CAMK2B (calcium/calmodulin dependent protein kinase II beta)
- CDC45 (cell division cycle 45)
- DDIT4 (DNA damage inducible transcript 4)
- PUDP (pseudouridine 5'-phosphatase)
- GSTZ1 (glutathione S-transferase zeta 1)
- CENPM (centromere protein M)
- CDK10 (cyclin dependent kinase 10)
- DUT (deoxyuridine triphosphatase)
- ACSBG1 (acyl-CoA synthetase bubblegum family member 1)
- SLC37A4 (solute carrier family 37 member 4)

Down-regulated or lower (28):
SPTAN1, SIGLEC8, UCP3, ITM2B, BEX4, FKBP4, CDKN2D, GAPDH, HLA-DRA, EIF1, WASHC3, ATP2A3, CAPN2, NR4A2, AKT1, RB1, GNL3L, NPR2, PSMG1, ZNF148, MVB12B, SMNDC1, NPHS2, SPICE1, MRPL19,
ARHGAP19, NRIP3, RBM6

Gene set: CPC020 VCAP 6H-spironolactone-10.0
